BRD-K15615178
Homo sapiens, Harmonizome dataset LINCS L1000 CMAP Chemical Perturbation Consensus Signatures

Set type: small molecule perturbation
Association: gene-small molecule associations by differential expression of gene following small molecule perturbation
Measurement: gene expression by L1000 assay

Increased expression (260):
PEPD, TWF2, PPP4C, ZNF768, G0S2, CCDC85B, GRTP1, GPD1, WASL, TRAF4, PSMD13, FAM131A, ASIC4, EIF4A1, GPR37L1, APOA4, GNA11, TM4SF20, HNF4A, OPRL1, PXDC1, PCDH9, CIDEC, CLDN5, DEXI,
TIPRL, MAPK8IP3, SGTA, FKBP14, MPG, SLC6A20, TMEM106B, DLST, METRN, BMERB1, MTTP, ABHD17A, PLCH2, SPTB, PCDHB13, PNPLA3, GOLGA7, ARHGAP4, ANKRD2, TSSC4, EEF1AKMT2, MROH7, MTF2, CSNK1G2, ESF1,
SDC2, POLR2H, REM1, TFF2, RAB31, GSTZ1, DYRK1B, PCDHGA3, MAPKBP1, IL17RC, TNKS2, ADGRB1, RHBDD3, CACNA1B, LSM5, ATXN7L1, DNASE1L2, FZR1, AKIRIN1, ADAM9, NOVA2, SLC15A1, PODXL2, ONECUT2, PDE9A,
PPP1R2, CACNA1G, GCKR, HYAL2, NRN1, ATP6V0B, STK11, CLSTN3, SLC12A4, PAX3, GPR173, PLLP, KANK3, GALR2, PCDHGC3, POU3F2, SLC27A5, DNASE1, CX3CL1, SFXN3, RGS6, ARL6IP4, CXCL5, FPGS, DAPK3,
SNTG2, ADAM15, PCDHGA10, ADORA1, PPFIA3, REG3A, CD2BP2, FOXI1, HNF1A, EPN2, CUL9, DDX51, CBX3, FNTA, SHANK1, CIRBP, PAPPA, AHDC1, BEGAIN, DNAH17, UTP14A, APOB, CPTP, MRPL20, ARF5,
CMC2, KAZN, CDK10, SNX4, MOSPD3, SLC16A7, POU3F4, GRAP2, BET1L, SOAT2, PRMT7, NOS2, STAG2, LSG1, FZD8, METTL22, ATF5, ABCB8, SLC25A11, ZIC1, AGAP2, ZNF3, SPHK1, SLC39A1, WIPI2,
RHBG, PAX7, TRIM15, STUB1, DRG2, ARPC5L, RXRB, EMILIN1, KCNF1, RAD9A, CDK5, TIPARP, PYCR3, FASTKD4, SULT1A1, RMDN1, RAP2A, P2RX3, NGF, PHKG2, CHRNG, CHMP1A, NKIRAS2, DPT, KLHDC4,
TOR3A, YKT6, ASIP, TIMM17A, ZNF12, FGF14, RALGDS, BRSK2, ATP6V0A4, MAFK, CCR6, MXRA7, KAT6A, LRP6, ABCC2, TRMU, CLDN18, ALPI, GMCL1, SEC61A1, RPS6KB2, GET1, IL3RA, RASGRP2, INTS15,
PDZD7, APC2, MYH13, OPRD1, TRIM31, KLHL7, TLX2, TFF1, CLCF1, CACNG5, GAS8-AS1, KLHL27, TUFM, IFNW1, TFAM, EIF2B5, DOHH, SPI1, NCOA3, NDRG2, SNX11, SKI, PPP1R37, RALA, KCNIP2,
DGKZ, B4GALT2, MAPRE3, SRD5A3, NEUROD1, SNN, POLD2, SDHAF1, ABCG5, HS6ST1, SIKE1, ASGR1, MAP1LC3C, CHRM4, GCHFR, PDLIM2, XAB2, CENPM, CENPB, RAMP1, KLF3-AS1, TMEM259, KIFC1, VAX2, FSCN2,
CACNG4, BMX, PKLR, OGDHL, PUS3, CYTH3, ALDOB, GALNT11, RRP7A, YBX2

Decreased expression (233):
ARHGAP1, MAN2B2, RBM6, IQGAP1, KAT7, CARD8, PARP6, MYOF, PHC1, IARS1, CD74, FHOD3, TESMIN, HUWE1, QRICH1, HBS1L, QDPR, POLA1, RAP1GDS1, ZC3H4, PAAF1, NOL9, KLF8, MDC1, KCNJ2,
RREB1, TADA2A, FAF2, LARP1, HLA-DRA, TRIP12, WNK1, ATF7IP, ASXL2, PGAP4, AHNAK, ALDH3B2, UBAP2, STARD5, CXCL10, ZC3HAV1, AQR, UPF2, PIEZO2, PABPC1, JCHAIN, ADAMTSL3, TSC1, HLA-DRB1, HSPB1,
HNRNPU, PTGES3, MAGEA4, ACVR2B-AS1, CD53, HSPA1L, ARAP2, IFIH1, SEC61A2, KDM3B, DMD, APOL6, ZNF227, ADNP, ALAD, CYP2J2, MCCC2, RPL12, CRTC3, MLEC, XPO7, DROSHA, TNS1, SLC7A1, ZBTB40,
RHOA, CCN3, DDX17, ARID5B, CELSR1, ZFYVE26, PIP4K2A, TNS3, FLOT1, SMARCAL1, EIF4B, VAV3, ARHGAP15, FMO1, NXPE3, ELMO1, MTAP, CPA3, FYCO1, SLC17A3, NXPE4, BTF3, PDZD8, IRAK3, CEP55,
DOCK2, TAPBP, MGAM, IK, SCRN1, CDC16, AXL, VLDLR, CDH6, MED12, C2CD3, TULP4, SATB2, AHNAK2, SP140L, PTPRT, THSD4, PRPF8, SPG21, SMC1A, ERMAP, RNF10, ZFX, DGKE, ALDH5A1,
ECPAS, MS4A2, RASGRP3, GIGYF2, NFX1, FCHSD2, KLHL9, MAGEA10, HLA-DQA1, PKP2, PCSK2, R3HDM1, ADGRG1, TPP1, KMO, C3, ALG13, PGM1, ALG8, NSD2, PKD1P1, FTO, STOM, ZBTB39, SYNE3,
GLI3, EPOR, ZEB2, BCL11A, SON, GPATCH8, CUL4A, TARS1, MEFV, RBM5, PPP1R13L, MED13L, RPAP1, TMEM258, HSPA4, SEC31A, PPT2, LCP2, VWA8, HERC2, RPL4, PNRC1, ZNF816, IL2RG, MARS1,
ARHGAP32, BNC2, KLHL3, TLR7, ACOX3, LTBP1, PLXDC1, ZBTB3, SET, PLPPR4, SH3GLB1, PLXNC1, LETM1, LTBP2, FOCAD, SAE1, ZNF304, CNOT1, NR3C2, ADAR, DTX4, LRP2, AARS1, ZSCAN9, ZFP64,
PZP, NPIPA1, PTEN, RUNX1T1, BBOX1, OSBPL10, HLA-DPA1, NUDT13, WASHC5, BCL9, CYP2B6, SCUBE2, HSD17B4, SERPINB1, ALDH7A1, HIVEP1, MYRIP, TMEM140, EPN3, CELF2, RAB38, SMG8, KANK2, CES3, FAM174B,
EP400, CREBBP, ZMYND8, SPINK5, MAPRE1, TGIF1, HECW1, INTS14
